# norethisterone-5055

Organism: Homo sapiens
Source: Enrichr library Old CMAP
Set type: genes differentially expressed after treatment with a drug or compound
Resource: http://www.broadinstitute.org/cmap/

Up-regulated or higher (100):
- GNAQ (G protein subunit alpha q)
- GLE1 (GLE1 RNA export mediator)
- DTNB (dystrobrevin beta)
- SLC15A1 (solute carrier family 15 member 1)
- MAN1A2 (mannosidase alpha class 1A member 2)
- NPR3 (natriuretic peptide receptor 3)
- ERC1 (ELKS/RAB6-interacting/CAST family member 1)
- GPATCH4 (G-patch domain containing 4 (gene/pseudogene))
- PPARA (peroxisome proliferator activated receptor alpha)
- IL17RB (interleukin 17 receptor B)
- TNFRSF13B (TNF receptor superfamily member 13B)
- AMPD1 (adenosine monophosphate deaminase 1)
- DCTN1 (dynactin subunit 1)
- REEP2 (receptor accessory protein 2)
- SEMA3D (semaphorin 3D)
- ZNF225 (zinc finger protein 225)
- CNOT4 (CCR4-NOT transcription complex subunit 4)
- FAM174B (family with sequence similarity 174 member B)
- KMO (kynurenine 3-monooxygenase)
- CYP17A1 (cytochrome P450 family 17 subfamily A member 1)
- LOC100288007
- BMPR1B (bone morphogenetic protein receptor type 1B)
- ERC2-IT1 (ERC2 intronic transcript 1)
- HERC6 (HECT and RLD domain containing E3 ubiquitin protein ligase family member 6)
- SERPINB9 (serpin family B member 9)
- KANSL1L (KAT8 regulatory NSL complex subunit 1 like)
- PYY (peptide YY)
- FOXO4 (forkhead box O4)
- KLHL25 (kelch like family member 25)
- HTR4 (5-hydroxytryptamine receptor 4)
- OSGIN2 (oxidative stress induced growth inhibitor family member 2)
- ZC3H13 (zinc finger CCCH-type containing 13)
- CXCR6 (C-X-C motif chemokine receptor 6)
- MX1 (MX dynamin like GTPase 1)
- IFI6 (interferon alpha inducible protein 6)
- FBXL15 (F-box and leucine rich repeat protein 15)
- IFI44 (interferon induced protein 44)
- FABP3 (fatty acid binding protein 3)
- HLA-DPA1 (major histocompatibility complex, class II, DP alpha 1)
- RAPGEF2 (Rap guanine nucleotide exchange factor 2)
- LOC390998
- DNAH7 (dynein axonemal heavy chain 7)
- ATF6B (activating transcription factor 6 beta)
- OAS2 (2'-5'-oligoadenylate synthetase 2)
- PDCD4 (programmed cell death 4)
- KIF13A (kinesin family member 13A)
- TNFAIP2 (TNF alpha induced protein 2)
- KYNU (kynureninase)
- REEP1 (receptor accessory protein 1)
- CYLC1 (cylicin 1)
- LOC100287008
- SEMA4F (ssemaphorin 4F)
- SIKE1 (suppressor of IKBKE 1)
- MX2 (MX dynamin like GTPase 2)
- RPL35A (ribosomal protein L35a)
- CLCN4 (Cl-/H+ antiporter 4)
- ADARB1 (adenosine deaminase RNA specific B1)
- GABRB2 (gamma-aminobutyric acid type A receptor subunit beta2)
- PDLIM3 (PDZ and LIM domain 3)
- MDM2 (MDM2 proto-oncogene)
- TLX2 (T cell leukemia homeobox 2)
- TLR4 (toll like receptor 4)
- CCL27 (C-C motif chemokine ligand 27)
- RGS10 (regulator of G protein signaling 10)
- VDAC3 (voltage dependent anion channel 3)
- NDNF (neuron derived neurotrophic factor)
- ZNF268 (zinc finger protein 268)
- PTPN12 (protein tyrosine phosphatase non-receptor type 12)
- PPP4R4 (protein phosphatase 4 regulatory subunit 4)
- IFIT3 (interferon induced protein with tetratricopeptide repeats 3)
- CACNA1I (calcium voltage-gated channel subunit alpha1 I)
- GRK2 (G protein-coupled receptor kinase 2)
- GRM7 (glutamate metabotropic receptor 7)
- VGLL3 (vestigial like family member 3)
- RUNX1 (RUNX family transcription factor 1)
- OAS1 (2'-5'-oligoadenylate synthetase 1)
- IGFALS (insulin like growth factor binding protein acid labile subunit)
- KIF25-AS1 (KIF25 antisense RNA 1)
- KCNAB1 (potassium voltage-gated channel subfamily A regulatory beta subunit 1)
- LOC100286972
- LIPG (lipase G, endothelial type)
- MINDY1 (MINDY lysine 48 deubiquitinase 1)
- IFITM1 (interferon induced transmembrane protein 1)
- RIMS3 (regulating synaptic membrane exocytosis 3)
- PROX1 (prospero homeobox 1)
- PITX2 (paired like homeodomain 2)
- ANKRD2 (ankyrin repeat domain 2)
- EIF4G2 (eukaryotic translation initiation factor 4 gamma 2)
- IGHG1 (immunoglobulin heavy constant gamma 1 (G1m marker))
- RAB31 (RAB31, member RAS oncogene family)
- ALPI (alkaline phosphatase, intestinal)
- IFIT1 (interferon induced protein with tetratricopeptide repeats 1)
- POM121 (POM121 transmembrane nucleoporin)
- SAP30 (Sin3A associated protein 30)
- KLF12 (KLF transcription factor 12)
- TBC1D22A (TBC1 domain family member 22A)
- PAQR5 (progestin and adipoQ receptor family member 5)
- ENO3 (enolase 3)
- RSAD2 (radical S-adenosyl methionine domain containing 2)
- THRB (thyroid hormone receptor beta)

Down-regulated or lower (100):
- AFAP1 (actin filament associated protein 1)
- AKR1B1 (aldo-keto reductase family 1 member B)
- APOLD1 (apolipoprotein L domain containing 1)
- ARHGEF26 (Rho guanine nucleotide exchange factor 26)
- AXIN1 (axin 1)
- BACH2 (BACH transcriptional regulator 2)
- BAG4 (BAG cochaperone 4)
- C14orf93 (chromosome 14 open reading frame 93)
- C22orf46P (chromosome 22 open reading frame 46, pseudogene)
- CA11 (carbonic anhydrase 11 (inactive))
- CALHM2 (calcium homeostasis modulator family member 2)
- CENPT (centromere protein T)
- CIDEC (cell death inducing DFFA like effector c)
- CLN6 (CLN6 transmembrane ER protein)
- CLSPN (claspin)
- CNPY3 (canopy FGF signaling regulator 3)
- CORO1A (coronin 1A)
- CPNE7 (copine 7)
- CSF1R (colony stimulating factor 1 receptor)
- CTDP1 (CTD phosphatase 1)
- DMTN (dematin actin binding protein)
- DNAAF11 (dynein axonemal assembly factor 11)
- DNM1 (dynamin 1)
- DUSP8 (dual specificity phosphatase 8)
- EDC4 (enhancer of mRNA decapping 4)
- ELOVL4 (ELOVL fatty acid elongase 4)
- EN2 (engrailed homeobox 2)
- ENTPD5 (ectonucleoside triphosphate diphosphohydrolase 5)
- EPHB6 (EPH receptor B6)
- ETNK2 (ethanolamine kinase 2)
- FA2H (fatty acid 2-hydroxylase)
- FAM204A (family with sequence similarity 204 member A)
- FGD1 (FYVE, RhoGEF and PH domain containing 1)
- FIG4 (FIG4 phosphoinositide 5-phosphatase)
- GALNT14 (polypeptide N-acetylgalactosaminyltransferase 14)
- GPATCH3 (G-patch domain containing 3)
- GPRASP1 (G protein-coupled receptor associated sorting protein 1)
- GRAMD4 (GRAM domain containing 4)
- H2AJ (H2A.J histone)
- HDAC5 (histone deacetylase 5)
- HDAC7 (histone deacetylase 7)
- HNRNPA3P1 (heterogeneous nuclear ribonucleoprotein A3 pseudogene 1)
- HOXA4 (homeobox A4)
- HYAL3 (hyaluronidase 3)
- IFT54 (intraflagellar transport 54)
- KCNMB4 (potassium calcium-activated channel subfamily M regulatory beta subunit 4)
- KDM7A (lysine demethylase 7A)
- KLHDC4 (kelch domain containing 4)
- KPNA5 (karyopherin subunit alpha 5)
- LIMS2 (LIM zinc finger domain containing 2)
- MAP3K20 (mitogen-activated protein kinase kinase kinase 20)
- MAP3K6 (mitogen-activated protein kinase kinase kinase 6)
- MBL1P (mannose binding lectin 1, pseudogene)
- MCC (MCC regulator of Wnt signaling pathway)
- MFSD6 (major facilitator superfamily domain containing 6)
- MGAT4A (alpha-1,3-mannosyl-glycoprotein 4-beta-N-acetylglucosaminyltransferase A)
- MON1B (MON1 vesicular trafficking associated B)
- MRM1 (mitochondrial rRNA methyltransferase 1)
- MTRF1 (mitochondrial translation release factor 1)
- MYO1D (myosin ID)
- NDE1 (nudE neurodevelopment protein 1)
- NDRG4 (NDRG family member 4)
- NINJ1 (ninjurin 1)
- NKX3-2 (NK3 homeobox 2)
- NPM3 (nucleophosmin/nucleoplasmin 3)
- PC (pyruvate carboxylase)
- PCOLCE (procollagen C-endopeptidase enhancer)
- PER3 (period circadian regulator 3)
- PITPNM1 (phosphatidylinositol transfer protein membrane associated 1)
- PLCB3 (phospholipase C beta 3)
- PLEKHA6 (pleckstrin homology domain containing A6)
- PLEKHO1 (pleckstrin homology domain containing O1)
- POLH (DNA polymerase eta)
- PRKCE (protein kinase C epsilon)
- RAD54L2 (RAD54 like 2)
- SCN8A (sodium voltage-gated channel alpha subunit 8)
- SEC61A2 (SEC61 translocon subunit alpha 2)
- SESN1 (sestrin 1)
- SLC25A10 (solute carrier family 25 member 10)
- SNX10 (sorting nexin 10)
- SOD3 (superoxide dismutase 3)
- TAB1 (TGF-beta activated kinase 1 (MAP3K7) binding protein 1)
- TINF2 (TERF1 interacting nuclear factor 2)
- TMEM121 (transmembrane protein 121)
- TMEM132A (transmembrane protein 132A)
- TMEM212 (transmembrane protein 212)
- TPRA1 (transmembrane protein adipocyte associated 1)
- TRAF2 (TNF receptor associated factor 2)
- TSPYL2 (TSPY like 2)
- UBXN6 (UBX domain protein 6)
- UGT8 (UDP glycosyltransferase 8)
- VCPIP1 (valosin containing protein interacting protein 1)
- VPS33A (VPS33A core subunit of CORVET and HOPS complexes)
- WDR37 (WD repeat domain 37)
- ZNF177 (zinc finger protein 177)
- ZNF253 (zinc finger protein 253)
- ZNF254 (zinc finger protein 254)
- ZNF668 (zinc finger protein 668)
- ZNF76 (zinc finger protein 76)
- ZNF862 (zinc finger protein 862)
